S100A9
Homo sapiens, Harmonizome dataset LINCS L1000 CMAP CRISPR Knockout Consensus Signatures

S100 calcium binding protein A9. The protein encoded by this gene is a member of the S100 family of proteins containing 2 EF-hand calcium-binding motifs. S100 proteins are localized in the cytoplasm and/or nucleus of a wide range of cells, and involved in the regulation of a number of cellular processes such as cell cycle progression and differentiation. S100 genes include at least 13 members which are located as a cluster on chromosome 1q21. This protein may function in the inhibition of casein kinase and altered expression of this protein is associated with the disease cystic fibrosis. This antimicrobial protein exhibits antifungal and antibacterial activity. [provided by RefSeq, Nov 2014] (NCBI Entrez Gene Database, 6280)

Link: https://ncbi.nlm.nih.gov/gene/6280
Set type: gene perturbation
Association: gene-gene associations by differential expression of gene A following perturbation of gene B
Measurement: gene expression by L1000 assay

Increased expression (249):
CXCL9, HS2ST1, CADM1, STEAP3, NAV2, BEX1, SIRT3, KRT7, DYNLL1, IDO1, DKK1, IL2RB, KYNU, DNAJA3, KAZN, CHST2, TESC, EREG, S100A12, ZBTB18, SRC, CHI3L1, SLC26A2, TNC, ASPH,
IKBKE, ASCL1, NPEPL1, CXCL10, SERPINA1, LYZ, HBD, EML3, KANK1, CCP110, GZMB, PIK3R1, TNS3, PDZD8, ATP13A3, PRR7, ABCA2, ZBTB16, PF4, FGL1, ABCC3, PHACTR2, DYNC1LI2, CTSZ, BGN,
SMC1A, DDAH1, SPEN, CD163, MCTP2, C4BPA, TICAM1, DVL1, CD8A, ADARB1, AKR1C2, LY75, BRD4, TGOLN2, GNA11, HNRNPM, PRF1, GCLC, PIEZO2, PTCH1, MFGE8, CALR, PPM1H, NACC2, IL7R,
CSF2RB, NBPF10, PLS3, CALCA, ZNF281, RTN1, SLC37A4, PPBP, RAD21, COMT, CENPB, TMEM158, FCN1, CCL19, CDH2, MCOLN1, AHSG, GLS, PCDH9, TUBB2B, TNPO2, MAGEA3, MET, AKR1C1, MYBL1,
ID1, PTP4A2, CROCCP2, PLCB4, PPIF, SLC7A1, TSPAN4, NOTCH2, FPR1, KIF18B, SCGN, CYFIP2, CNOT7, MARCKSL1, CSNK1G2, LRP1, PTBP1, CLC, PFN2, SFTPA2, TSPO, FADS1, FGA, SKIC2, WEE1,
CIT, TGFB1, AGAP1, STAG2, CUX1, MMP7, DAZAP1, SDC3, ALCAM, LTBP2, MAGEF1, ITM2A, ACSL5, DDX21, LGALS3BP, TBL1X, SMARCC2, BTF3P11, ZNF91, ANGPT1, PMP22, PIGG, CBX5, ACSL1, ITK,
JADE1, TMEM164, CTPS1, RAB14, ZZEF1, KPNB1, NSMF, CRLF1, ITIH2, SLAMF8, SLC25A13, OXTR, ITPR3, ZMIZ1, JMJD6, QPCT, GZMK, ABCC10, CITED2, CRISPLD2, LRP8, PAX6, NDE1, XYLT1, KIF5B,
CRISP3, CD82, MFAP3L, EIF5A, NTS, TNFSF13, AGRN, SPHK1, APOH, FBXW12, FGG, GNG11, SLCO2B1, ARHGEF40, MNDA, CXCL13, ENG, FMO2, NADK, CDC50A, DGKZ, GSDME, BTBD3, CTIF, ACADVL,
AFP, DNAJC12, MGLL, LCK, GLUL, EPHX1, PRRC2A, FGR, CEP170, APOA2, CLEC1B, ZBTB20, MFSD1, AMIGO2, TFPI2, ECE1, CLEC7A, GZMH, TXLNA, AP3D1, SEC14L1, ELF5, SMARCA1, G0S2, CHST3,
GGA1, GPATCH8, HMGB1, PURA, AGPAT5, CD84, ZNF512B, CYP26A1, MMP9, GATA2, WDTC1, QKI, SLC29A1, GAREM1, DNMT1, LIMCH1, ZNF768, CD320, GTSE1, PNPLA6, HAL, SUN2, SFTPB, PLIN2

Decreased expression (250):
MEF2C, ASS1, TNNT1, PLA2G2A, IFI27, LGALS4, SPARCL1, SCGB2A1, EMX2, TFF1, ITM2C, IFIT1, CLIC5, IFI16, CASP10, DOK5, ADIRF, SST, FIS1, PCK1, TMSB15A, NUSAP1, HSD11B2, SCGB1D2, KLF4,
GATA6, SLC2A5, OGN, SERPINB8, AMDHD2, REG1A, MX1, MDK, JCHAIN, OSR2, DES, RCBTB2, SPON1, AOC1, ISG20, SMPX, OXA1L, EVI2A, KLK10, ENPP2, MUC2, TSPAN1, CLCA4, GPRC5A, CD99,
PI3, F2RL1, SCGB2A2, SH3BGR, MSLN, GREM1, FCGBP, S100A14, ACTG2, CA2, MYOZ2, TNFSF10, REG3A, DNTT, LCN2, S100A10, KLK8, CLCA1, CRYBG1, TNNI1, CRABP2, CLDN8, ARG2, SEMA6A, SLC4A4,
KRT20, S100A7, KLK11, EDN3, ZFPM2, BANK1, EGR1, SPINK4, SCNN1A, RGCC, MECOM, THBS2, PAK1, DDAH2, TKTL1, HERC5, CLDN7, ID3, ACKR3, RGS10, LPAR6, PALLD, CA3, COX7A1, TNNC1,
ADAMTS5, KLK5, ANGPT2, ARHGEF3, LRRC17, PLN, SERPINB6, CCND2, BLNK, ASPN, FGF13, COL14A1, KLHL41, UGT2B17, C1orf54, CA4, EZR, SLC26A3, ESM1, IFITM3, SLC2A10, LDB2, CLEC2B, GULP1, MSMB,
NMU, PNOC, OLFML1, PAPSS2, YBX3, GALNT3, MYH3, ECM2, SI, CHST15, AHNAK, ABCG2, CSRP3, SPINT2, MYL1, CD200, HLA-DRA, LSM5, FHL1, MYL6B, DEFB1, ARID4A, CHP1, YPEL5, IFT57,
CCNG1, BMP7, EEF1A2, MLF1, PDZK1IP1, MAGED2, BCAP29, ARMCX1, MMP10, CALCRL, REG1B, TPM3, C1QTNF3, QRSL1, TPM2, STEAP1, CTSK, OLFM4, HOXD3, SERPINA3, CDKN1A, KLK7, MAB21L2, CGRRF1, DCLK1,
MYOT, TCF21, MB, LDB3, ANK2, ENPEP, SLN, PCOLCE2, SNHG32, ZSCAN31, ISG15, VAMP8, XPO7, PLEKHA5, DNAJB9, APOLD1, RETREG1, FXYD3, SSR4, IFITM1, CALHM2, PAGE4, MMP1, ACE2, FILIP1L,
NDUFB3, AKAP12, DEFA5, SARS1, HILPDA, CHMP2B, COG5, FABP5, CDKN2A, PDGFRL, ST8SIA4, TTC1, ACTN2, TSPAN8, KLK6, LAMTOR5, ABHD17B, DENND2D, SCUBE2, CRIP1, ASAP2, CDC42, ATP5F1C, UVRAG, NDUFA9,
FKBP11, ACP3, EGFL6, FRZB, CH25H, NT5E, RRAD, PCSK5, SYNPO2L, TMEM100, NDUFB2, CLDND1, CSRP2, SOX17, CHODL, TNNC2, TTN, ERGIC3, RLN1, GALNT12, ZFP36L2, CETN2, EPCAM, TCF4, MMRN1
